BRD-K11247495
Homo sapiens, Harmonizome dataset LINCS L1000 CMAP Chemical Perturbation Consensus Signatures

Set type: small molecule perturbation
Association: gene-small molecule associations by differential expression of gene following small molecule perturbation
Measurement: gene expression by L1000 assay

Increased expression (270):
SLC7A5, NFE2L1, TOM1L2, ATP1A1, SUPT6H, ATP13A2, TGFB1, AARS1, CARS1, SLC3A2, CCT8, LARP1, CBX6, TEX261, SBF1, TP73, TUBG1, KLC2, BLTP2, FOXH1, SLC7A1, SMARCC1, UPF1, SPMAP2, CYTH2,
FLNB, IMMT, ZFAND5, EXTL1, DNM2, PPP1R13L, GRM2, IRF2BP1, STEAP3, B4GALT1, HUWE1, PSKH1, OR10C1, NUCLEOLIN, KCNE1, FBXO41, PYGB, KDELR1, TACR3, RUSC2, IQGAP1, PLEC, ZC3H13, GADD45A, ZNF281,
MAP3K10, MYO9B, TPR, TCP1, CNOT3, POSTN, RPN2, ACTN3, PDLIM7, AKAP13, ASAP3, ABTB2, PRRC2B, ZNF215, COL4A2, SNAI1, SERPINE1, NBR1, SNRNP200, CAD, PRMT2IP, HSPA9, FUT3, WDR1, RBCK1,
CTSD, THBS1, PSME3, ALPL, XRCC5, GTF3C4, POGK, SSBP3, RAB3D, ZNF106, CASR, MYBL2, PODXL, TAOK2, PKMYT1, SRF, TAF1C, DDX21, GFUS, GSK3A, KRT81, UBE2Q1, PLPPR2, MYH7B, PRPF8,
GMDS, MARK2, TNIP1, SMG6, NTN1, CCN2, CACNB1, WWC2, PER1, PPP6R1, PORCN, RFX1, HNRNPU, TCOF1, CLIC3, FUT6, LIMK1, DVL3, SLC6A9, KMT2B, NKX2-5, SON, PRRC2A, HMGA1, WAC,
RXFP3, PBX2P1, IBSP, ARHGEF11, CDR2L, PPIL6, SLC6A13, PAICS, TLN1, RELA, SLC1A5, COPG1, FAM120A, SOX21, GNRH2, DHCR7, MYH9, RBM39, SPTBN5, OBSL1, MBD2, SARDH, CDV3, STRN4, SLC25A22,
TRPV4, MTA2, GRINA, CLN6, CBS, ERN1, ZBTB7B, PITX3, PACS1, KCTD15, GFRA2, LTBP1, JAK1, NOP56, ADGRE1, POU5F1P3, NAA50, KCNAB3, PRMT5, TMEM259, DNAAF5, GYS1, SLC5A2, PDGFB, HTRA2,
CCT7, PEA15, CBX4, STX10, PIDD1, FLNA, SRM, GRK2, CDON, MKI67, PML, IQCE, MPRIP, FAM222B, TOMM40, KCNK2, UCP1, OXCT2, CSK, DAGLA, PRSS50, SLC22A8, CUL3, BMP10, TEF,
PAX7, THEMIS2, CREB3L1, GALNT10, EIF5B, CERS2, PPP3R1, ST8SIA2, AAMP, MFGE8, RRP1B, NPBWR2, BOP1, CA5BP1, EHD4, YBX1, CKAP5, ARHGEF16, ELK1, DGKD, HSPG2, ZNRF4, SMARCA5, FOXRED2, TTLL12,
NEBL, BICRA, PLA2G5, DHX34, POU6F2, EIF4G1, PCBP1, CRYBA4, BCAS4, ABCD1, ACTN1, CPNE7, HNRNPL, BGN, COL8A1, SEC23IP, PRKDC, REEP5, INHBA, TRIM46, KLHL11, NDC1, MAP1B, SBNO2, LAMB2,
AHCY, ARHGEF1, BLMH, EPS8L2, PABPC3, UBR5, ASIC3, AKT2, ART1, ADIPOR2, AMBN, CNNM1, PTPN14, GSTA1, RNPEPL1, SCD, OPRK1, ADAM20, FBXW11, TMEM214

Decreased expression (239):
COX11, PYROXD1, FAM204A, OGFOD3, LPAR1, PDCL, LYRM1, ZNF770, CCL13, TPK1, BABAM1, KRABD4, GNG10, ECI1, FAM149B1, SEC22A, CGA, ABHD18, HFE, MOCOS, PSMB10, C1GALT1C1, DCUN1D1, PSG1, DBR1,
LONP2, TSFM, SPATA7, SMUG1, RPAP3, ORC4, RECQL, ARMC8, TCEAL1, UQCR11, ZNF135, CSTF2T, RBM48, MRAP, NDUFB2, FZD10, GSTK1, GNG11, KIN, CSTF1, TRMT2B, ZNF426, LPAR6, ECT2, CUL5,
MRPS22, CLIC2, C1orf50, KATNBL1, ATF1, GIN1, FERRY3, SLC25A12, COMMD8, AKR7A2, PPIC, ZNF639, NAE1, CENPI, KRAS, HEATR3, ZCCHC10, SLC38A6, ING4, MED21, NUBPL, RXYLT1, MEAF6, LAMTOR3, ULK2,
NIPSNAP3B, PCBD1, ZSCAN9, DHRS7, SLC44A1, ZNF652, ZNF529, ZNF571, TOM1L1, METTL8, ENOX2, TIMM17B, IGF2BP3, ZFP30, HEMK1, TBC1D19, ZNF292, IRAK4, DET1, POT1, MRPL48, MTERF1, SHLD2, CT62, SAYSD1,
RLIG1, RNF170, MARCHF1, COQ7, POLH, C1orf174, SERPINB1, NME3, BTN3A1, DNAJB14, NXT2, FBXL15, DYNC1LI2, PDE1A, RTP4, FIS1, STEEP1, TUSC3, STAG2, NUP43, RNF125, COX16, LRCH3, RALGPS2, YARS2,
ZNF767P, ZNF143, LRRC37A3, COQ3, SIAH1, GUCY1A2, CYBC1, HMGB3, MAGEH1, ATG14, CTAGE9, ASB8, ERI2, TBX3, SETD6, ZKSCAN4, TWF1, PSME3IP1, ING3, MANSC1, ZNF184, NIPSNAP2, ZNF226, BAZ2B, TRMT13,
DNAJC24, GATC, WNT2, ZNF223, CD63, RNGTT, GTPBP8, ZBED8, BTN3A3, PDE10A, RFC4, TOPBP1, FCGR2B, SMIM8, CST7, TBC1D12, IFT70A, NUP42, POLR2C, RTF2, SERPINB4, PARG, HPF1, LIPT1, SYNJ2BP,
FAM50B, FAAH, ACVR2B-AS1, CTNNA2, CCL8, HSD17B11, CRBN, CPS1, KLF5, NSL1, XPA, SPSB3, DNAJC12, ERCC4, ARL2BP, PFDN5, GZMA, PSD3, STX8, EN2, GINS3, TMED2, SVEP1, TEFM, RMI1,
BET1, CGRRF1, ADAMTS3, TIAM2, ZNF484, MEFV, EMID1, ZNF148, VPS50, TRAPPC3, NUP54, ACTR8, PCCB, RPS6KA5, LSM7, VEZT, PLGRKT, UNC13A, GK3, SLAMF8, MPPE1, MOSPD2, SUB1, PTBP2, KLHL36,
EGLN1, IL7, TMEM106C, GPM6B, UNC50, MDK, ST18, FPGT, STX18, NDUFB2-AS1, NFS1, MED27, TBXA2R, FAM13B
